Organism: Homo sapiens
Source: Enrichr library RNAseq Automatic GEO Signatures Human
Set type: genes differentially expressed between conditions of a GEO RNA-seq study

Up-regulated or higher (250):
AARS1, ABCA1, ABCC6, ABCD1, ABCG1, AC007192.4, AC008810.1, ACSL3, ADAMTS10, ADAMTS15, ADGRL3, ADORA3, AIF1, AL135745.1, AMIGO2, ANGPT2, ANKRD35, AP5B1, APOC1, APOL1, APOL6, ARHGEF3, ARMC10P1, ARMC5, ASB9,
ASNS, ATAT1, ATXN2L, AUNIP, BAMBI, BCL2, BCL2L1, BIK, BMAL1, BTNL9, C1orf56, C1S, CALCRL, CALHM6, CAPG, CARD11, CD180, CD44, CD48, CD72, CD83, CDKN2AIP, CHAC1, CHP1, CHRM2,
CHRM3, CHST11, CLCN4, CLEC3A, COQ10B, CPE, CRABP1, CRADD, CTD-3214H19.16, CYP1A1, DAD1, DAPK1, DCHS1, DCTN4, DDN, DDX11L9, DENND2D, DIPK1B, DLGAP3, DLX2, DMD, DMRTA1, DOLK, DUSP10, DYNLT3,
DYNLT5, EBP, ECHDC2, EFHC2, ELOVL4, ELOVL6, ENG, EPHB6, FAAP24, FADS2, FASN, FASTKD2, FDFT1, FHIP2B, FOXO4, FRAT1, GAN, GBP3, GBP4, GBP5, GBP7, GJA1, GNPDA1, GPC5, GPR174,
GRHL1, HES1, HMGN2P15, HNF4A, HR, HSPA1A, HYKK, IDI1, IFI16, IFI27L2, INHBA, IRF1, IRF2BP2, IRF2BPL, ITGB7, ITM2A, JARID2, KBTBD11-OT1, KCNJ11, KLF13, LANCL3, LPCAT3, LSAMP, LTB, LZTS1,
MAGEH1, MAOA, MBD6, MCTP2, MED12L, METTL15P1, MPO, MPP2, MROH6, MTRNR2L1, MTRNR2L10, MTRNR2L11, MTRNR2L12, MTRNR2L4, MTRNR2L6, MTRNR2L8, MYCL, MYO5C, MYO6, MZB1, NCAM2, NLK, NMU, NPL, PANX2,
PAPLN, PCED1B, PDE7A, PELI2, PFKM, PGGHG, PIK3C2B, PIP4K2C, PIR, PLCXD1, PLXNA4, POC1B-GALNT4, POLR2J2, PPP1R16B, PPP4R4, PRAME, PROB1, PRRC2A, PTPN6, RAB32, RBM27, RESF1, RGS1, RGS16, RGS9,
RHOH, RIPOR2, RP11-1212A22.1, RP11-152F13.13, RP11-313J2.1, RP11-574F21.3, RP11-673C5.1, RP11-73M18.2, RP11-831H9.11, RP11-958N24.2, RTL8C, RUMY4, SCD, SEMA3E, SEPHS2, SERPINB9, SIX4, SKIL, SLAMF1, SLAMF6, SLC20A1, SLC44A1, SLC48A1, SLC4A4, SLC7A5,
SMIM5, SORT1, SPAG16, SPINK2, SQLE, SREBF1, ST18, ST6GAL1, ST8SIA6, STAT4, STAT5A, STEAP1, STT3B, SUCNR1, TAPBP, TARBP1, TBL1X, TBL1XR1, TCF15, TDRD9, TIAM1, TNFSF4, TOX, TPD52, TPSD1,
TPST2, TRDC, TYW2, UBE2V2, USP51, VASP, VAV3, VGLL3, VWA8, WASHC2C, XBP1, XK, YWHAEP7, ZC3H12C, ZC3H4, ZNF157, ZNF184, ZNF256, ZNF28, ZNF287, ZNF329, ZNF514, ZNF628, ZSCAN18, ZYG11A

Down-regulated or lower (250):
GLIPR1, LMO2, IRF4, PRTG, ACVR1B, CTD-3088G3.8, NBPF25P, GPM6B, NCOR1, TNFRSF11A, ZNF462, RBM47, C12orf42, CTD-2370N5.3, AC090094.1, TBC1D30, MT-ND2, SENP8, RP4-734P14.4, GAS7, MS4A6A, FCGR2B, EVI2B, MT-ND4, CKMT1A,
TMEM71, APLP2, GYPC, RAB27A, CRYBG1, HLA-DQB1, HOXC10, CAMSAP2, HLA-DPB1, LRP4, RP11-562I5.1, SIGLEC12, DPY19L2P1, NFXL1, MBNL2, DNAJC12, CPNE8, TDRD15, MYOF, TTC28, EAF2, EMILIN2, BARX1, GUSBP9, SPART,
FRY, DAB2IP, TNFRSF10C, IRAG2, DHRS3, HLA-DRB3, FUCA1, FOSL2, SVIL, DENND5A, RUNX1, FGD4, SRP9P1, CRISP3, MDGA1, ATE1OSP, RGS18, RP11-369K16.1, ROBO1, CAMK1D, NRIP3, FARP1, HLA-DPA1, ENPP2, HNMT,
ANKRD22, PRDM6, DPYD, ID3, QTRT1P1, CEBPA, SH3KBP1, MAGEF1, KLRA1P, IGSF3, UNC5B, MTND4P12, VCAN, LRRC61, RP11-1212A22.4, IMPACT, PDE8B, MT-ND5, SLC15A2, NRP2, PDE6D, CTTNBP2, STUM, LDOC1, CNN3,
TRGC1, AC060834.2, BANK1, TRMT9B, RP11-927P21.5, ZMAT1, FLOT1, APBA2, ADGRG6, RTKN2, MT-ND3, SERINC5, TOP1MT, GABRP, PPM1E, TFAP2A, RALGAPA2, TLR2, ADAM11, RGPD1, MT-CYB, NLRP2, HPCAL1, AC009022.1, SMIM11B,
FUT7, PKD2, ATP2B1, CTD-3092A11.3, ATP10D, EPHB3, TBC1D8, TRIM9, SAMD9, CDH12P2, PAPSS1, RP11-229P13.27, PCSK6, PSD3, MTUS1, GPR176, KLHL4, HMGB1P5, ACSS3, CACNB4, ZNF546, YPEL2, HNRNPLL, KMO, RMDN2,
NCKAP1L, PKIA, SYBU, ZNF704, DENND1B, BORCS7-ASMT, FSTL1, CCNA1, HLA-DMA, TRGC2, CPAMD8, PPIC, RAPGEF4, TRANK1, CAMKV, FCGR2C, RP11-346E8.1, UST, IL17RA, PRKCB, LIG4, DNM1P47, EVC, PDE3B, REPS2,
DZIP1L, CTSL, PLXNC1, SLC41A2, CAV1, SARDH, MT-ND1, PRKACB, MILR1, PTPN13, DHX40, RANBP3L, CD86, SH2B2, SATB1, HLA-DRA, DPY19L2, ID1, FES, MT-ND4L, DYNC2H1, CPXM1, NES, NRIP1, WNT7B,
SLC7A5P2, H2AC15, TBC1D3L, NPTX1, GNG11, NCALD, GPM6A, GUCY1A2, AHNAK, USP54, PDSS1P1, AVP, FYB1, CYP27B1, ALCAM, LIN7A, RAD50, ACTR3C, JAG2, IL1R1, ITGA9, TMPRSS12, EPB41L3, MGMT, GAPDHP62,
ASAP2, GNG4, CDK14, LAYN, GALM, FRMD4B, ZBED10P, CHKB-CPT1B, GPR132, ALOX5, MT-ND6, WNT3, AC026248.1, PHACTR1, GIMAP1-GIMAP5, ADAM28, NIPAL2, CLEC2D, AC010547.9, JPH1, SYK, SCN11A, INTS4P1, BICC1, MINAR2

Gene set: Truncation Loc100288798 Slc38A4-As Kbm7 GSE71284 1
Study: GSE71284
